Organism: Mus musculus
Source: Enrichr library Gene Perturbations from GEO
Set type: genes differentially expressed after knockdown, knockout, mutation or overexpression of the named gene
Resource: http://www.ncbi.nlm.nih.gov/geo/

Up-regulated or higher (308):
2610524H06Rik, 4921524J17Rik, A2m, Abcd2, Abracl, Ambn, Amelx, Anln, Apaf1, Arl6ip5, Armh4, Ascl1, Asf1b, Aspm, Astn1, Aurka, BC022960, Bclaf1, Birc5, Bltp1, Brca1, Bub1, Bzw1, Carhsp1, Casp2,
Ccdc136, Ccdc175, Ccdc88c, Ccna2, Ccnb1, Ccnb2, Ccnd1, Ccnf, Cd24a, Cdc20, Cdca3, Cdca5, Cdca7, Cdk1, Cdk2, Cdk4, Cenpa, Cenpc1, Cenpe, Cenpf, Cenph, Cep55, Chmp1b, Chrna6, Cip2a,
Ckap2, Cks2, Clic1, Clic4, Clvs1, Cmtm7, Cngb3, Col1a1, Col1a2, Col3a1, Col5a2, Csrp2, Ctnnb1, Cxcr4, Cyp2j6, Cyp39a1, D17H6S56E-5, Dach1, Dbf4, Ddx3x, Ddx46, Dgcr8, Dhfr, Dll1, Dll3,
Dnajc7, Dock1, Dtl, Dusp16, Dusp6, E2f1, Ect2, Efcab7, Eif2s3x, Elf1, Enpp2, Eomes, Epha8, F2r, Fabp7, Fam111a, Fem1b, Fev, Fignl1, Fos, Frat1, Gadd45g, Gas5, Rgs16, Gins1,
GM20253, Gm2710, Gm5643, Gnl3, Gnpda1, Gpalpp1, Gpm6a, Gtf2h3, H19, H1f0, H2ac23, Haus6, Hells, Heph, Hes5, Hes6, Heyl, Hmgb2, Hmmr, Hnrnpa1, Idh1, Ifnz, Igdcc4, Igfbp2, Ik,
Ing3, Rif1, Insm2, Ints4, Kcne5, Kif11, Kif18a, Kif20a, Kif2c, Kif4, Kit, Klhl1, Klhl24, Lama1, Lce3a, Lhx2, Lin9, Lmnb1, Lrrc56, Lrrfip1, Mad2l1, Mcam, Mcm2, Mcm3, Mcm4,
Mcm5, Mcm6, Mcm7, Mdk, Melk, Mfap4, Mical1, Mis18a, Mis18bp1, Mki67, Atr, Moxd1, Mt1, Mt2, Myb, Mycl, Myef2, Myh3, Myo1b, Ncapg, Ncapg2, Ncaph, Ndc80, Necab3, Nedd1,
Neil3, Neurod4, Neurog2, Nfxl1, Nhsl1, Nkain4, Notch1, Npl, Nuf2, Nusap1, Olig2, P2ry12, Pak3, Parp12, Parp8, Pbk, Pcdhb3, Pclaf, Pdcl, Pdgfra, Pds5a, Phip, Phtf2, Pipox, Plagl1,
Plk4, Pola1, Pole, Pole2, Polr2b, Postn, Pot1a, Ppic, Ppp1r17, Ppp4r3a, Prc1, Prim1, Prkch, Prkci, Prmt1, Ptbp2, Ptf1a, Ptx3, Rab23, Racgap1, Rad51ap1, Ralgapa1, Ranbp2, Rasa4, Rbl1,
Rcor2, Rfc5, Rgl3, Rin2, Ripply3, Rnasel, Rnd3, Robo1, Rrm1, Rrm2, Rsbn1, Sap30, Sapcd1, Sass6, Septin10, Sfrp2, Shcbp1, Sinhcaf, Slc1a6, Slc27a2, Smarca5, Smc1a, Smc2, Smc4, Smg6,
Smpdl3a, Snhg14, Sox2, Spata13, Spdl1, Spidr, Srrm2, Srsf7, St14, Stard4, Stil, Stk17b, Tasor2, Tcf19, Tead2, Tenm1, Tesk2, Tex52, Tgif1, Tgif2, Tk1, Tmem47, Tnfaip6, Tnfaip8, Top2a,
Tprn, Tpx2, Trim23, Trim59, Trmt10a, Tspan15, Ttk, Tuba1c, Tubb6, Txnip, Ube2c, Ube2t, Uhrf1, Usp9x, Utp6, Vcan, Vipr2, Vrk1, Wdr87, Xist, Xrcc5, Xrn1, Ywhaz, Zbtb18, Zc3h12c,
Zfp146, Zfp40, Zfp605, Zfp638, Zfp81, Zic5, Zik1, Zwilch

Down-regulated or lower (292):
Camk1g Adcy8 Camk1d Cygb Rgs5 Palm Slc27a3 Bcl7b Scgn Endog Gngt1 Gadd45a Cnih2 Ntpcr Entpd4 Gemin7 Myl6b Nans Crygd Dpf3 B9d1 Camkv AI596198 Reep6 Ddrgk1
Pofut2 Xlr3b Ablim1 Rcvrn Ier3 Nrsn1 Nefh Slc29a2 Cdk2ap2 Ubtd1 Zfhx3 Cplx4 Isl1 Gm5617 Cend1 Otor Frzb Slc7a8 Sh3bgrl3 Tubb4a Syt9 Ing2 Taok3 Ngef Ptprr
Dhrs3 Ramp3 Rgs11 Ift122 Tnni1 Gng13 Sobp Cryba1 4632415L05Rik Gas6 Ankrd33 Crygb Rabac1 Avpi1 Eps8 Csdc2 Rgs8 Vtn Atp6v0e2 Lpgat1 Arhgdig Stom Traf2 Rtbdn Srgn
Rdh12 Cngb1 Tenm3 Nrtn Rho Tkfc Eif2s3y Kcne2 Syt13 Pcsk2 Uty Fxyd7 Gabrr1 Sdc4 Arg2 Dscaml1 Ehd4 Coprs Pygm Nr2f2 Cpne6 Cryba2 Tgfb2 Bicdl1 Adgrb1
Map1lc3a Slc14a1 Cryga Sparc Tie1 Prox1 Kcnn2 Sncb Fam161a Alpl Runx1t1 Slc24a1 Tspan4 Mageb2 BC029722 Mt3 Arid3b Dbp Msi2 Crygs Ppm1m Slc16a1 Prph2 Rnf157 Plpp2
Cdk5r2 Pcsk1n Ctsc Prkce Mlc1 Crybb3 GM19586 Rcan2 Apobec2 Cuedc1 Trpc3 Jdp2 Atxn7 Hk1 Zswim7 Slit2 Dnaaf4 Pacsin1 Impg1 Rab3a Tnfsf12 Shfl Cabp5 Ptpro MGC7817
Calml4 Susd4 Slc66a1 Neto1 A330033J07Rik Snx18 Dnajc27 Vcam1 Irx6 Slc3a2 Trp53i13 Cnga1 Prickle1 Kcnma1 Gatad2b Ddx3y Ncdn Ybx3 Rnf207 Lyar Epha7 Crygf Nxph1 Ptpn4 Gabrd
Chchd10 Daglb Ca8 Pcp4l1 Arhgap24 C2cd2l Abca8a LOC100503793 Zfp688 Arr3 Surf6 Ppargc1b Cryba4 Vasn Vsx1 Rs1 Bcat2 Cdr2 Wnk4 Zfhx4 Ttc19 Prkca Tjp2 Enkd1 Vegfb
Qpct Eno2 Rprm Abca7 Slc4a2 Tdrd7 Rpl3l Tnfsf13 Gckr Ppara Tm7sf2 Chst2 Trpt1 Pcp2 Senp1 Slc22a23 Bhlhe23 Slc4a3 Acr Dpcd Cldn5 Dnm1 Gnat1 Borcs5 Nxnl2
Grk1 Cpox Ago2 Kcnb1 Tmem229b Cbr3 Abhd12 Snta1 Crybb1 Rnf208 Ca10 Svop Cacna1f Cers4 Aipl1 Cabp4 Cryab Camkk1 Slc4a10 Card19 Rph3a Tctn2 Ddhd1 Pde6a Pla2g5
Lmf1 Xkr6 Tmod1 Kdm5c Rab3gap2 Sulf2 Slc26a2 Smyd2 Raly Cltrn Gsg1 Lgr5 Cyfip2 Ttc28 Ahr Nell2 Lhx3 Clu Mpp4 Hlf Pop7 Flywch2 Ckmt1 Baiap3 Maz
Pakap Pcp4 Clmb Nynrin Synrg Cryaa Dlc1 Csnk1g1 Adamtsl4 Ufsp1 Gzmm Pde6b Tbcel Fmc1 Hpca Crybb2 Clec7a

Set: Pde6b RD1 mutation mouse GSE41821 sample 2676
Study: GSE41821
